Organism: Homo sapiens
Source: Enrichr library LINCS L1000 Chem Pert
Set type: genes differentially expressed after treatment with a drug or compound
Resource: https://clue.io/

Up-regulated or higher (1):
CHIC2

Down-regulated or lower (4):
TMEM106C, SPTAN1, DCAF11, AKT1

Gene set: CPC020 VCAP 24H-metaproterenol-10.0
